Silenced gene: ZNF80
Species: Homo sapiens
Database: CM4AI KOLF21J CRISPRi Gene Perturbation Atlas, Harmonizome

Up-regulated genes (259):
ABCA5 ABCG4 ACAN ACTN4 ADAM11 ALX3 ANGPTL6 APOA5 APOH ARHGEF25 ASB15 ASCL5 B4GALNT3 BLNK BMP8B BNIP1 BNIP5 BRINP3 C20orf144 C22orf15 C2CD4B C4orf54 C5orf52 CATIP CBY2
CC2D1A CCDC117 CCDC13 CCDC159 CCDC166 CCDC73 CCDC87 CCR10 CDC20B CDH22 CDK4 CFAP276 CFAP54 CFC1 CHRNA1 CHST13 CIDEA CIROZ CLDN11 CLPSL1 CNTN2 COX7B2 CPB1 CSDC2 CSNK2A3
CT55 CTSS CTXND1 CXCL1 CXCR5 CYP2E1 CYP4F12 CYTH4 DDX17 DDX4 DEFB124 DERPC DES DNTTIP2 DRD4 DRD5 DRG2 EDAR EEF1D EFCAB3 EFCAB8 ENDOU EPHA2 ERAP2 ERVFRD-1
ETV2 F5 FCER1G FCRLB FGF10 FGFBP1 FKBP1C FMR1NB FNDC8 FOSB FOXI3 FRG2C FXYD2 GABRR2 GAS1 GFUS GGT5 GH2 GJB5 GJC2 GLT1D1 GNG5B GPD1 H2BW2 H3C14
HBP1 HIC1 HLA-DRA HNF1B HSD17B13 HTR1B IDO2 IFITM10 IFRD1 IFT57 IFT70A IL11 IL21R IMPG1 IPO4 IQCM IRAG2 IRF4 IRGM IRX4 JMY KCNH3 KCNK3 KCNK4 KLHL27
KLK15 KPNA6 LCN2 LCP2 LEUTX LGALS4 LHX9 LIN28A LOC112694756 LOC124903233 LTF LURAP1L LVRN LY6L LY6S LYPD5 LYZL6 MOS MOV10L1 MPZL1 MRPL51 MSH4 MUC22 NDST4 NEK8
NEUROD1 NFATC3 NSG2 NUDT10 NWD2 OOSP4A OPRD1 OR6B1 OSTN OTUD3 OVOL3 PADI6 PANO1 PAX4 PAX7 PBOV1 PCDHA1 PCDHA5 PCDHGA11 PCDHGA4 PCDHGC4 PCNA PIK3R6 PILRA PLCD1
PLCG2 PNMA8B POF1B PPP1R18 PRDM12 PRR18 RAB40AL RBP2 RBPJ RDH16 REXO1 RHO RIIAD1 RMDN2 RNASE10 RNF112 ROBO4 RPL41 RPS28 RPS29 RRAGB S100A1 SCGB1A1 SCN10A SDR42E2
SFTPD SGK1 SHCBP1L SHROOM1 SLC25A34 SLC28A1 SLC2A5 SLC30A2 SLC30A4 SLC35G5 SLC39A12 SLC39A5 SLC46A2 SLC7A4 SLCO1C1 SMIM22 SMIM43 SMIM45 SOST SPAG8 SPATA18 SPATA22 SPINK13 SPINK6 SPINT4
SRL ST6GALNAC2 STRN4 TAS2R5 TEX13C TGM2 TLDC2 TMEM132E TMEM213 TMEM215 TMEM235 TMEM272 TMPRSS11A TNFSF10 TRIM77 TSPAN8 TULP2 UBE2S UCP3 UPK3BL2 VIT VMAC VN1R2 VSIG1 VWA5B2
WASF3 ZFR2 ZMYND15 ZNF41 ZNF441 ZNF467 ZNF563 ZNF786 ZPBP
